Organism: Homo sapiens
Source: CM4AI KOLF21J CRISPRi Gene Perturbation Atlas, Harmonizome

Up-regulated genes (243):
ECM1, NOTUM, GOLGA8H, DNASE1L2, CD80, GPR75, PENK, MEGF8, ITGAD, ARMH3, DIRAS2, TAS2R1, ADGRG5, FIBIN, DAW1, TBC1D10C, CCNJL, MACROD2, RAMP3, EZHIP, IL12RB2, CKM, UFL1, MXI1, TBX21,
CDH10, SBK1, MYZAP, EXOC3L1, ZNF534, C19orf38, SPINK6, HID1, CROCC2, TTC3, COL20A1, PYGB, TMEM276, NR0B1, REX1BD, PIK3R3, PAPPA2, SULT1A3, AIFM3, LY6K, NDUFB10, PCDHGA3, FRRS1, SLC38A8, RPA4,
PAF1, HIC1, GH2, CHRFAM7A, BEAN1, ADAM29, AICDA, ROBO3, INHBC, FITM1, NUPR1, KCNK13, CIBAR2, ISM2, SMIM45, SERPINA5, PNLDC1, BMX, NDUFB8, TMC8, RHOXF2, TSHZ1, FBLN7, CDK3, TAP2,
BAHCC1, TMEM71, UBE2J1, CNTFR, AMBP, ZNF423, TBX10, MED12L, TERF2, GABRD, SLC2A7, SPINK2, AKR1B10, F2, EIF2S3B, B4GALNT1, TTC9C, ANKRD61, RUNDC3B, MPL, CHFR, SPDYE9, PTGDR2, OR1R1, ZNF383,
SUGT1, MEIS1, RUFY4, POMZP3, VXN, SCRG1, NT5C1B, AQP7, WNT16, PVRIG, NLRP14, KCNE4, ELF4, OR2L2, CES3, MGAM, TRIM55, SULT1A2, CFAP299, AKR7A3, MIP, ZNF419, ATP10B, EDN2, CD19,
CNTN6, NOD2, TZMP1, EOMES, C6orf118, H2BW1, GALR2, NDUFAF5, RNF141, SPANXD, PTPRF, TARDBP, PRB2, UPB1, KCNMB4, HEY1, LRRC24, FOXN4, LCN12, SLC47A2, TMPRSS7, ORC5, ARMC1, GSTM5, SSX3,
DLK2, CARD18, TSBP1, RSPH4A, PCDHB4, H2AC4, LOC114841035, KCNC3, CDK10, RNF17, MTNR1B, CELA2A, GYS2, TMPRSS9, RTL1, GBP3, PCDHGA2, SACS, NGEF, CLCN1, OSR2, GPR146, MYH7B, ZNF747, TAT,
SHPK, SYT15, BIRC7, CCDC83, MCTS1, MMD2, TBCK, PHKG1, CCDC87, TGM2, THPO, TMCO2, NLRP5, ZNF789, PPEF1, SFTA2, CPZ, LCNL1, ARMC12, SIGLEC11, CCDC194, ACSM4, NDUFA8, GTF2H2C, TMPRSS12,
PHGR1, UFM1, MAGED4, RESF1, ITPKA, FRAT1, LRRN4, MOK, TDRD6, PEX11B, DNAJC5G, RBM28, PLA2G4E, TACR2, DERPC, HAAO, SBK2, CCN6, CASQ1, OPTC, KY, TM4SF1, DMRTC1, KLF5, PTH2,
HGFAC, FAM228A, C1R, HBS1L, S100A1, TRIP4, C7, KLLN, RIBC1, FAM194C, POU3F3, LPA, AVP, CIMAP2, SIAH3, MARCOL, FAM90A11, TPPP

Silenced gene: BTG2
